Organism: Homo sapiens
Source: Enrichr library LINCS L1000 Chem Pert
Set type: genes differentially expressed after treatment with a drug or compound
Resource: https://clue.io/

Up-regulated or higher (52):
IPO9, HEXA, DNAJC9, TFDP1, GPR161, INTS9, IDH3A, ZC2HC1C, ABCA5, TRAPPC6A, NUP210, CDK2, BATF, DSG2, ATRAID, KIF5C, ARHGAP28, EP400, DPM2, RBCK1, NCR1, TAX1BP1, CLCN7, CA12, CD84,
PLS1, AAGAB, CCDC144A, CYLD, CFH, EZH1, IFNA2, NOTCH1, CASP10, CCL18, CCL8, CDKL3, ATP11B, HSPH1, ADCYAP1, PPP2R5D, NAXD, NPRL3, BMP7, AP3S2, KRT31, P2RY14, DIMT1, C5, C1orf56,
PSMD9, AMDHD2

Down-regulated or lower (45):
- AKT1 (AKT serine/threonine kinase 1)
- BEX4 (brain expressed X-linked 4)
- CALU (calumenin)
- CCDC81 (coiled-coil domain containing 81)
- CDKN2D (cyclin dependent kinase inhibitor 2D)
- CHN2 (chimerin 2)
- COBLL1 (cordon-bleu WH2 repeat protein like 1)
- CTNND1 (catenin delta 1)
- CTTN (cortactin)
- CYB561D2 (cytochrome b561 family member D2)
- DCAF6 (DDB1 and CUL4 associated factor 6)
- DPP6 (dipeptidyl peptidase like 6)
- DPY19L2P2 (DPY19L2 pseudogene 2)
- DPYD (dihydropyrimidine dehydrogenase)
- DRD3 (dopamine receptor D3)
- EIF4A1 (eukaryotic translation initiation factor 4A1)
- EXTL3 (exostosin like glycosyltransferase 3)
- FBLN5 (fibulin 5)
- FKBP4 (FKBP prolyl isomerase 4)
- FLI1 (Fli-1 proto-oncogene, ETS transcription factor)
- GABRE (gamma-aminobutyric acid type A receptor subunit epsilon)
- GABRR2 (gamma-aminobutyric acid type A receptor subunit rho2)
- GRAMD4 (GRAM domain containing 4)
- HGF (hepatocyte growth factor)
- HS3ST1 (heparan sulfate-glucosamine 3-sulfotransferase 1)
- ICAM3 (intercellular adhesion molecule 3)
- KNOP1 (lysine rich nucleolar protein 1)
- LAMB4 (laminin subunit beta 4)
- LHX1 (LIM homeobox 1)
- LMX1B (LIM homeobox transcription factor 1 beta)
- LPGAT1 (lysophosphatidylglycerol acyltransferase 1)
- MAP2K7 (mitogen-activated protein kinase kinase 7)
- MRPL19 (mitochondrial ribosomal protein L19)
- NUP133 (nucleoporin 133)
- OPRM1 (opioid receptor mu 1)
- PSMG1 (proteasome assembly chaperone 1)
- RBM6 (RNA binding motif protein 6)
- SESN1 (sestrin 1)
- SLC26A1 (solute carrier family 26 member 1)
- SMNDC1 (survival motor neuron domain containing 1)
- TCEA2 (transcription elongation factor A2)
- TMEM97 (transmembrane protein 97)
- TMT1A (thiol methyltransferase 1A)
- TNIP1 (TNFAIP3 interacting protein 1)
- TSLIG2 (tRNA splicing ligase complex subunit 2)

Set: CPC004 VCAP 6H-norgestimate-10.0
